Organism: Homo sapiens
Source: Harmonizome dataset Tahoe Therapeutics Tahoe 100M Perturbation Atlas
Set type: drug perturbation
Association: gene-drug perturbation associations by differential expression of gene following drug perturbation
Measurement: gene expression by RNA-seq

Increased expression (100):
- RPL4 (ribosomal protein L4)
- HSP90AB1 (heat shock protein 90 alpha family class B member 1)
- SET (SET nuclear proto-oncogene)
- OGA (O-GlcNAcase)
- NPM1 (nucleophosmin 1)
- RPS12 (ribosomal protein S12)
- RPL26 (ribosomal protein L26)
- RRBP1 (ribosome binding protein 1)
- RPS2 (ribosomal protein S2)
- EIF1 (eukaryotic translation initiation factor 1)
- RPS3 (ribosomal protein S3)
- HMGB2 (high mobility group box 2)
- RBM39 (RNA binding motif protein 39)
- RPS18 (ribosomal protein S18)
- ETS1 (ETS proto-oncogene 1, transcription factor)
- NAP1L1 (nucleosome assembly protein 1 like 1)
- RPL14 (ribosomal protein L14)
- GIGYF2 (GRB10 interacting GYF protein 2)
- EIF4B (eukaryotic translation initiation factor 4B)
- CAPRIN2 (caprin family member 2)
- HNRNPA1 (heterogeneous nuclear ribonucleoprotein A1)
- TAF1D (TATA-box binding protein associated factor, RNA polymerase I subunit D)
- AKAP12 (A-kinase anchoring protein 12)
- PRELID2 (PRELI domain containing 2)
- RPL13A (ribosomal protein L13a)
- KDM5C (lysine demethylase 5C)
- HLA-A (major histocompatibility complex, class I, A)
- PNN (pinin, desmosome associated protein)
- STK4 (serine/threonine kinase 4)
- RPL17-C18orf32 (RPL17-C18orf32 readthrough)
- RBM25 (RNA binding motif protein 25)
- PRRC2C (proline rich coiled-coil 2C)
- ARL6IP1 (ARL6 interacting reticulophagy regulator 1)
- RPL37A (ribosomal protein L37a)
- TPM3 (tropomyosin 3)
- NAA35 (N-alpha-acetyltransferase 35, NatC auxiliary subunit)
- TOP2A (DNA topoisomerase II alpha)
- GBE1 (1,4-alpha-glucan branching enzyme 1)
- MKI67 (marker of proliferation Ki-67)
- PABPN1 (poly(A) binding protein nuclear 1)
- RSRC2 (arginine and serine rich coiled-coil 2)
- EIF4H (eukaryotic translation initiation factor 4H)
- PTMA (prothymosin alpha)
- KIAA1958 (KIAA1958)
- WAPL (WAPL cohesin release factor)
- HSPD1 (heat shock protein family D (Hsp60) member 1)
- AP2B1 (adaptor related protein complex 2 subunit beta 1)
- TMF1 (TATA element modulatory factor 1)
- TPX2 (TPX2 microtubule nucleation factor)
- YWHAE (tyrosine 3-monooxygenase/tryptophan 5-monooxygenase activation protein epsilon)
- RPS15A (ribosomal protein S15a)
- TLN1 (talin 1)
- PARP4 (poly(ADP-ribose) polymerase family member 4)
- HGS (hepatocyte growth factor-regulated tyrosine kinase substrate)
- CEP95 (centrosomal protein 95)
- ANP32B (acidic nuclear phosphoprotein 32 family member B)
- XRN1 (5'-3' exoribonuclease 1)
- RPL35 (ribosomal protein L35)
- ANKRD11 (ankyrin repeat domain 11)
- HNRNPDL (heterogeneous nuclear ribonucleoprotein D like)
- THOC2 (THO complex subunit 2)
- DNAJC5 (DnaJ heat shock protein family (Hsp40) member C5)
- SGO2 (shugoshin 2)
- EIF3A (eukaryotic translation initiation factor 3 subunit A)
- KIF18B (kinesin family member 18B)
- TOP2B (DNA topoisomerase II beta)
- EEF1A1 (eukaryotic translation elongation factor 1 alpha 1)
- PRKRIP1 (PRKR interacting protein 1)
- CDC37 (cell division cycle 37, HSP90 cochaperone)
- TOMM20 (translocase of outer mitochondrial membrane 20)
- BOD1L1 (biorientation of chromosomes in cell division 1 like 1)
- EIF5B (eukaryotic translation initiation factor 5B)
- GCC2 (GRIP and coiled-coil domain containing 2)
- RPL5 (ribosomal protein L5)
- PPFIA1 (PPFI scaffold protein A1)
- THOC1 (THO complex subunit 1)
- ELOC (elongin C)
- NFKBIZ (NFKB inhibitor zeta)
- MYL12A (myosin light chain 12A)
- PFKFB3 (6-phosphofructo-2-kinase/fructose-2,6-biphosphatase 3)
- SCAPER (S-phase cyclin A associated protein in the ER)
- ZNF146 (zinc finger protein 146)
- SRRM2 (serine/arginine repetitive matrix 2)
- KDM3A (lysine demethylase 3A)
- BAZ1A (bromodomain adjacent to zinc finger domain 1A)
- CHD4 (chromodomain helicase DNA binding protein 4)
- DSPP (dentin sialophosphoprotein)
- GOLGA2 (golgin A2)
- SBF2 (SET binding factor 2)
- PDE4D (phosphodiesterase 4D)
- FNBP4 (formin binding protein 4)
- TRPM7 (transient receptor potential cation channel subfamily M member 7)
- RNMT (RNA guanine-7 methyltransferase)
- CASP4 (caspase 4)
- RPL9 (ribosomal protein L9)
- RPL41 (ribosomal protein L41)
- SERINC1 (serine incorporator 1)
- ZNF544 (zinc finger protein 544)
- RPL12 (ribosomal protein L12)
- IWS1 (interacts with SUPT6H, CTD assembly factor 1)

Decreased expression (100):
GAPDH PABPC1 POTEF HSPA5 DLC1 ABL2 IARS1 HMGA1 FRMD6 ACTG1 MCTP1 PHLDA1 RPL8 ITGB1 PDIA3 KMT2E PARD3 TSC22D2 UBR5 SMURF2 SERPINE1 RPLP0 SEMA3A NAV3 ZEB1
RTN4 ELL2 ATP13A3 HSPA9 RBPJ USP3 ZNF438 PTK2 WAC AHNAK SRPK2 ZFAND3 PKM CORO1C LDHA ANKRD17 IMMP2L FLNB STC1 NAMPT FBXO11 FTL NDRG1 EIF2AK2 TBL1XR1
SPRED2 RPL7A MAP4K5 NUP58 P4HB STAT1 SGMS2 ADAM9 TMSB10 IFI16 JMJD1C ERBIN IGF2BP2 BRD4 RAB1A YWHAZ RYBP ZFP36L1 EXT1 AGO2 C2CD2 RPS23 LPP ADNP NABP1
RAB7A BNC2 MT2A TMBIM6 RPL19 CNOT1 CCNL1 ZCCHC7 PGK1 MAP1LC3B SETD5 RASA2 ARHGAP22 GNB1 EGR1 GLG1 TIMP1 EPB41L2 PDIA6 DHX15 RHEB RLF ANXA2 NFAT5 IQCJ-SCHIP1

Set: Dorzolamide (hydrochloride)_RKO
Dorzolamide (hydrochloride) perturbation in RKO cell line (Tahoe Therapeutics)
